anemia DOID-2355 human GSE4619 sample 791
Homo sapiens, Enrichr library Disease Perturbations from GEO

Study: GSE4619
Set type: genes differentially expressed in disease samples or models against controls
Resource: http://www.ncbi.nlm.nih.gov/geo/

Up-regulated or higher (310):
DCAF6, ACTR3, UHRF1, H4C3, MT-ND3, HLA-B, HLA-G, CNRIP1, ADAR, NET1, WASH7P, RAB10, RAB1A, HSP90AA1, ARL8B, JCHAIN, MIR155HG, VPS4B, GBP1, CD69, IFI16, HMGN3, DROSHA, NFKBIZ, NDUFA8,
UGP2, TNFAIP3, WASIR1, TNFSF13B, EIF3H, PPBP, NOTCH2NLA, IFI44, HSPD1, CYTL1, GTF3C6, FANCL, RPF2, CREG1, NMI, SUMO2, LTB, DYNC1I2, ATP5MK, MAPK6, HEBP1, RHOA, PDLIM1, KHDC4, IFI44L,
RAC2, STAM, NDUFS5, BLNK, LIPA, NUP35, HBD, GTF2B, LOC440983, SELENOP, APOC1, WASH3P, ARL6IP5, CMPK2, TXNIP, TMSB10, ASNSD1, PF4, COMMD3, GCH1, NARS1, CD5L, NDUFAB1, U2AF1, GAR1,
ANXA5, MELK, HLA-DRB1, TASL, TMSB4X, CARD8-AS1, HOXA9, RAN, LDHB, ZNF217, PLEK, ZCCHC8, NAGK, GPX1, RPS26, TSPAN13, ZNF267, IARS1, SNX10, EVI2A, ITM2A, DYNLL1, GBP2, LOC100272216, TMEM230,
ANKRD28, PPIA, IRF9, TYROBP, TRIM22, IFITM1, BEX1, MTIF2, BZW2, SLC40A1, DNAJA1, RAB13, GTF3A, TMEM69, SNURF, WASH2P, HLA-E, ADI1, TANK, CKS2, CCNG1, IFIT1, STAT1, PPA1, CCNG2,
FABP5, DCAF12, TIMMDC1, RPS18, NOAZFP, HLA-DQA1, NUP107, MT-CO2, DDX47, FGL2, VAMP8, IRF1, IFITM2, HLA-C, FTL, BTBD1, SRP9, ME2, PSMA4, HSD17B11, CDKN1B, IFIT3, C6orf62, ALAS1, GGCT,
LTA4H, CCL3, MT-ATP6, CXCL10, THOC1, CCAR1, C1QB, VCAM1, TNFAIP8, SAT1, RBM4, KPNA2, KLF6, COX6B1, AHSA1, SLTM, SMG1, HCP5, YWHAE, PSMC6, MRFAP1, PSMA6, C21orf91, PSMD14, UHRF2,
LMO2, PMAIP1, MRPL18, B2M, RPS29, RPS24, ETS2, SNRPD3, NCOA4, XAF1, RUMY4, CFL1, CYAT1, SNHG8, SF3B1, INTS13, AIF1, B3GNT2, RPS25, SRP14, SACM1L, PSAP, RPS23, RPS27L, ANXA2,
CALM2, ARL6IP1, HBB, CTSB, RPS19, ARPC1B, CD163, ARHGEF6, OAT, SNX3, CCL18, HLA-DPA1, PSMB8, PRSS2, EPSTI1, TMEM14C, COPS5, PSMB9, HMOX1, CALHM6, MT-ND4, HLA-A, BEX3, MX1, GNG5,
HLA-DMA, RBBP7, YWHAG, FAU, PLAC8, MRFAP1L1, BLOC1S2, SNHG1, HLA-DRB5, CLEC2B, DDX1, TALDO1, ARHGEF3, GARS1, CHCHD7, SEPHS2, HBG2, SNHG6, CCL4, ARPC2, NCOA7, SMS, TDP2, SNX6, MRPS21,
OSBPL9, MFAP1, SDCBP, MT-ND2, SRSF1, SNRPG, HLA-F, SMCO4, PTP4A2, RPL11, SEC13, IER5, NPC2, IL1B, MGME1, LAP3, PDCD10, MRPS24, CHMP5, ANKRD27, BOLA3, FAM30A, TAP1, SOD1, IFIT2,
SELL, TIFA, NDUFA12, IFITM3, CSF2RB, ATP6V1F, ACTB, OAZ1, RPSA, YBX1, LSM7, SMIM15, BMI1, CBX1, ACOD1, UBE2L6, HCLS1, ADA, ACYP1, ERH, COPS2, UPF2, BLVRB, BUB1B, PRKACB,
NOL11, RPUSD4, PNRC2, DPM1, LRRC70, PTX3, GIMAP2, PTEN, MT-CO1, GNL3

Down-regulated or lower (290):
SPARCL1, ARRDC2, TXNDC5, SRGN, PABPC3, KLF10, CD81, RPLP2, MCM2, RELL1, TREM1, ID2, TSC22D3, OSM, NR3C1, EBPL, NR4A3, UQCRC2, TMEM123, TUSC1, MPO, EEF1B2, RPL17, CD9, YWHAQ,
PPP1R16B, RPL18, ETV3, FOS, EZR, RPL32, TUBA1A, ATP1B3, PFKFB3, RPL35, RPL41, GUCD1, RPL22, EGR3, UXT, RPS3, AZU1, CLC, PFDN5, RPL5, CHSY1, RNASE2, CPA3, ETF1, BABAM2-AS1,
ODC1, SMDT1, RNASE2CP, WDR54, NFIL3, GDI2, EEF1G, DDIT4, TAF7, TRIM73, RPS27, RPS14, DEFA3, RPL14, GPR183, RPS14P3, SLC2A3, COX7A2L, TUBA1C, RPS4Y1, GABARAPL3, RCSD1, MXD1, PNP, FOSL2,
SMAD7, TUBA4A, RPS17, C16orf54, RPL4, RPS11, PLAUR, RCC2, C1QBP, MCEMP1, RPL10A, DDX46, HBM, HIF1A, HBEGF, MIR23AHG, IRF2BPL, EEF1D, EREG, UBE2D2, DDX3X, CDC42SE2, PARK7, EIF3D, CAT,
PCNA, DENND6A, FAM13B, MEF2C, WDR45B, H2AZ1, LAPTM4A, RGS2, PGAM1, TSC22D1, SMIM3, HSPA1A, TCF4, CD164, FTH1P5, LOC100507625, RPS5, PSME1, SGK1, SARAF, TARBP1, QARS, SIK1, GPX4, RPL29,
PJA2, RPL13, IMPDH2, SCAND1, HNRNPAB, SLC7A5, RPL12, RPL30, DEFA4, MOAP1, BTG1, GPI, AP3S1, LGALS1, BHLHE40, CIRBP, MKNK2, HINT1, LDHA, GADD45B, KLF4, S100A9, H3-3B, RPS16, MYL12A,
CXCR4, CA2, ATP5F1B, HBA1, RPL15, RASSF2, NEAT1, MCM7, IER3, KLF13, RPL3, LOC100508591, RPL10, CSTA, GNA15, FAM43A, EPCAM, TUBA1B, CA1, EEF1A1P9, NR4A2, LDLRAD4, RPL24, ELANE, ANXA1,
METRNL, TIPARP, P2RY14, RPLP1, CSRNP1, RILPL2, CTSG, SKP1, DNTT, RPL26, FOSB, EEF1A1, TP53INP1, SRSF6, NDRG1, FBL, PRDX5, CD83, PRG2, SLC25A5, RPL9, TSPO, RPL36, RPL23, CREM,
ELK3, RGCC, SLC2A14, MAFF, RPL13A, LYZ, LOC100507328, VPREB1, TCERG1, EIF3L, VIM, SSR2, GAPDH, VDAC2, PDE4B, CLEC11A, VPS51, RPL21, DGKD, SEH1L, OXA1L, AREG, INAFM2, SLC25A3, SYAP1,
RFLNB, LTF, CXXC5, SERPINB1, NPM1, PDIA6, SRSF2, RPS6, CRELD2, TUBB4B, RPL7A, SSR4, MYADM, RNASE3, STK17B, NACA, EGR2, PHB2, CST7, HMGN2, CBX4, YPEL5, HLA-DRB4, RPN2, LAPTM5,
JOSD1, SUMO3, BIRC2, ATF3, TOP2B, PPIL3, MCL1, EPB41L4A-AS1, SERPINB2, FTH1, S100A8, MAP1LC3B, RPS4X, SNRPB, PPIB, PIK3R1, YWHAZ, MS4A3, ACTG1, EIF1, SYNE3, H3C10, ZNF331, SMG1P5, FLT3,
CRHBP, EIF3CL, RPS8, MAT2A, IRS2, HSD17B12, RPL13AP6, CDCA7L, EIF3E, YBX3, RPL7, EIF4H, RPS2, SRSF7, IGLL1
